# AD-90-PA45_10uM

Organism: Homo sapiens
Source: Harmonizome dataset NIBR DRUG-seq U2OS MoA Box Gene Expression Profiles
Set type: drug perturbation
Association: gene-drug perturbation associations by differential expression of gene following drug perturbation
Measurement: gene expression by RNA-seq

Dose=10uM, Carbamoylcholine, Cholinergics targeting CHRM1, CHRM5 (Novartis, 2551)

Increased expression (5):
RPL31, APRT, HDAC5, RHOC, IDH3G

Decreased expression (2):
TMSB4X, CHMP5

Link: https://pubchem.ncbi.nlm.nih.gov/compound/2551
